# AA-91-WB95_1uM

Organism: Homo sapiens
Source: Harmonizome dataset NIBR DRUG-seq U2OS MoA Box Gene Expression Profiles
Set type: drug perturbation
Association: gene-drug perturbation associations by differential expression of gene following drug perturbation
Measurement: gene expression by RNA-seq

Dose=1uM (Novartis)

Increased expression (20):
TNNT1, VAPA, COPZ1, PGP, PCBP2, RPS9, CDC20, NDUFS5, ABHD14B, MAPK12, NOC4L, GNAS, HSPB1, ERH, MYL6, MORF4L2, CFHR1, CENPM, LCE1D, PSMB5

Decreased expression (22):
RGL2, TLE1, TOP2A, RPS12, POP5, AMOTL1, TOR2A, NME1-NME2, PTAR1, ABCD3, COTL1, NT5C2, SLC67A2, SRSF1, TMEM41B, TRAF3, HNRNPDL, AFAP1L1, UBN1, CDK14, TPMT, EIF2S1
